# GSE213632_3_v_6_acod1_mouse

Organism: Mus musculus (genes given as human orthologs)
Source: Harmonizome dataset RummaGEO Gene Perturbation Signatures
Set type: gene perturbation
Association: gene-gene perturbation associations by differential expression of genes across RNA-seq samples from NCBI GEO
Measurement: gene expression by RNA-seq

iwat wt nd strain c57bl/6n normal chow diet time 16 weeks sex male vs ewat ko hfd strain c57bl/6n acod1 / high fat diet time 16 weeks sex male (RummaGEO, )

Increased expression (1064):
ANKRD42, LCA5L, MAP9, FAM161A, CCN4, HFE, WNT5B, EXT1, SBF2, AGFG2, KCNJ5, ALX1, SAT2, MSMB, CHST12, PCDH7, LPGAT1, CFAP68, RGS17, ILK, NDFIP1, RTN4RL1, CAMK2N2, BAD, GGA1,
EBPL, PPP1R3E, TMEM86A, PLA2G12A, MXRA7, MFNG, HR, CYFIP1, RNPEPL1, H1-10, PLAAT3, S100A10, RALB, MYLK, PRKCE, JUP, DUSP19, HCN2, UNC5A, EMP2, DHRS3, TOM1L1, ABCD2, ACVR2B, TMEM214,
ALCAM, WASHC3, ISG20, MYADM, ACTN4, ARHGDIA, PIGC, FEZ2, SLC2A2, DMXL2, TCF21, RPS27A, C17orf58, GOLGA7B, CGRRF1, GMPPB, PEMT, OR4E2, IAH1, PLA1A, NUDT16L1, ANAPC16, PLCXD3, SUPT3H, TWSG1,
TMEM179, GPR180, DDIT3, KIFAP3, CRPPA, DUOXA1, OLFML1, ANKRD29, LAPTM4B, FAM174B, FMR1, BRI3, QSOX1, STX12, PTOV1, SARDH, ADAM15, ITGA6, CALML4, S100A11, OLFM1, MAGED1, OPN3, STEAP3, ITM2B,
BCHE, SSC4D, TMEM254, LMNA, ADAMTS5, ANXA1, FMO3, TCAF1, CALU, TEKT4, HGSNAT, NOP10, STAMBP, TSHR, LIMS2, ENPP3, DRAP1, BAMBI, NATD1, NGLY1, AZIN2, TPD52L2, NTHL1, DCLK3, MMD,
UFM1, CEP70, CFAP36, PCBD1, CD1D, CEBPE, CDR2, GIPC1, UPK3B, ADRB3, SPG21, DROSHA, SPATS2, LAMTOR5, OXCT1, CYSTM1, CALM2, RB1, MAP1LC3A, SERF2, NPTN, RRAS, MAOA, PLAT, LASP1,
ZNF423, MAPRE2, CREB3, EMC2, LRRC51, ARF4, TTC39C, CYP19A1, CCDC85B, GOLT1B, COL6A2, HYCC1, MST1R, LYPD1, NPR3, SAMD5, PLCE1, LRRC17, STK39, FOLH1, SOX11, RAPH1, LMNTD1, MYO1D, WT1,
MXRA8, KIFBP, DYNC1I1, SCARA3, IL11RA, EXT2, ABHD14A, NREP, EMCN, TRAPPC3, ZDHHC3, CA1, ZBTB7C, RAB34, LRG1, DLL4, SLC6A13, CAST, LSM3, PPIC, RHOC, TEX14, MAP1B, GAN, NT5DC2,
SESTD1, IDH1, UNC13B, B4GALT6, KCNAB2, PLIN3, PSEN1, ZNF185, MCAM, PTGS1, TGFB1I1, CACNG4, CAVIN1, SAP30L, CAPRIN2, PLOD3, CBX6, SCRN1, B4GALT4, RBM28, RHEB, PLPP3, TTC38, TCEAL8, SEC31A,
CCDC27, DAP, MEIS1, WIPI1, ADCYAP1, ANK2, SULF2, TMEM141, PON3, SERTM2, FAM3A, CMC4, F10, TMEM237, PF4, RALBP1, FSTL3, CPD, TENM4, HM13, SDC2, ST13, RRBP1, GNAQ, GPHRA,
TGFB3, EMC9, ELMO3, CTNNBIP1, SLC25A15, STMP1, HMGB3, C14orf180, SQSTM1, RUNX1T1, UGT3A1, SLC35B4, GAS2L1, NID1, CD109, FAM124A, CWC15, SLCO3A1, CASTOR1, UBXN10, SOD3, PLK2, TAX1BP3, CACHD1, RNF168,
BACE1, PHLDA1, SETD3, CTNNAL1, SLC9A6, TPPP3, PRRG3, PRXL2B, APEX1, AKT2, YIF1B, CD81, PPP1R12C, BOC, RGS7BP, RAD23B, GNB5, WTIP, CALM3, BMP1, HIPK2, CDH13, PLXNA2, TP53INP2, TMEM216,
MSLN, MAP2K3, PTGR1, FTL, TMEM192, PPIB, TDRP, SNTB1, SCARB1, DYNLRB2, CD34, SLC35B2, H2AC19, RAI2, REEP6, CYP17A1, UCHL1, ADIG, AQP9, NAGLU, DYNLL2, SELENOM, CCDC152, MAP1A, LBP,
KIF9, COMMD9, MAF, ONECUT2, CTPS2, ADIPOQ, FABP4, PMEPA1, CLCA2, MUC16, LRPAP1, MEST, SAR1A, TM4SF1, LCMT1, RRAGC, HACD1, GPC3, SMO, STARD6, SEMA3C, FAM89B, PLCD1, RCN2, ATP6V1E1,
ENGASE, BOD1L1, TATDN2, UNC119, PCBP3, TUBA1B, FOXP2, LAP3, FBXL13, G6PD, BAIAP2, CAPRIN1, HOXC4, CCDC9B, GARNL3, KIAA0825, IGF1, ADK, GHRL, NQO2, HACD4, TMED3, ADH4, RAB38, PXMP2,
VPS50, GPX7, PARD3, H1-0, PHETA2, MYO1C, CCDC102A, MPP7, FER, PLD2, APBB2, IFT27, CHPF, MFAP5, TMEM98, NPDC1, PTGER3, TUBA1A, OGG1, TCF7L2, STX8, TMEM205, ITGB1BP1, B4GALT2, ADAMTS9,
MFSD12, GNG7, RABAC1, PPP2R1A, SIN3B, LGALS1, PRDX4, SH3BGRL, GPRIN1, TRIOBP, FBXO4, EIF2AK2, GALNT2, TMEM255B, PILRA, COG2, DNAJB14, TTC12, IER5L, CCN3, CIROP, SLC13A5, COPZ2, AMHR2, CAV1,
NFIB, NTPCR, HYKK, BABAM2, LMO1, CCND2, HPRT1, SSBP3, GCNT2, CRB2, YWHAH, IFT43, MGP, DGAT2, KLHL22, DUSP9, CA3, SMPD1, FLOT1, MAGED2, FKBP14, LARGE1, CMBL, POLE3, SLC22A3,
THAP7, DNAAF9, BORCS7, FAF1, SUFU, GPR155, WDPCP, NAAA, C1orf216, ABCB6, TRABD2B, SLC18A1, RO60, ARHGAP18, TM2D2, DDR1, FGF9, SNAPIN, RGCC, CSNK1G2, UTRN, GLB1L3, RPAP2, DHX32, ZDHHC14,
MAML2, PCLO, GLO1, GNA11, ST3GAL3, FAM135A, CAMK1, PTGIS, TMEM255A, SEPTIN2, MGST1, E2F1, KDELR3, LMBR1, CDKL2, SNCG, ANXA2, C1orf198, ACKR3, HECTD3, PRRT4, ATXN10, MEGF9, NACC2, ALG5,
DPYSL2, TBL2, TXNDC17, RNF11, ANAPC4, SH3GLB1, LTC4S, VIM, FTH1, PAPSS1, SLC26A1, C1QTNF12, AGT, HMGN3, GCSH, SNRPN, RBMS1, ARHGAP21, MRRF, MCFD2, NAV1, SCFD1, JPT2, PALMD, ANGPTL3,
SPINK2, R3HCC1, COL14A1, SLC1A1, ATP6V0A1, DPAGT1, SPTAN1, ADAMTS2, CAMLG, MYCBP, NID2, TZMP1, HMGN2, SELENOW, RPP25, KANK2, GRINA, ARL1, BNIP3L, MGST3, LHFPL2, VIT, CAVIN3, RAB13, BLTP2,
NXF3, UBE2W, COP1, GCLM, PPP1R16A, SLC39A13, CCDC6, PEF1, TMEM41A, SRA1, RPS6KB1, LRRC1, BCAP31, NSG1, C11orf24, PKHD1L1, GDA, COMT, KLHL5, TRIP6, PLA2G2E, BLOC1S1, RHPN2, TMEM88, STX2,
OGN, C15orf40, COL6A6, TMEM50A, ZNF697, GABRB3, OTUB1, SMIM41, CRTAP, CYB5R3, NAP1L1, SYT12, DMAP1, LAPTM4A, UBAP2, GABARAP, FAM149A, DCXR, NTSR2, APOE, ANAPC15, PCDH19, LGALS3, TLNRD1, ID3,
NAGK, HOXC8, MROH2A, MATN2, FCRL2, HOXC5, CD99L2, CDC42EP5, PKP2, NENF, PCDHGC4, GLB1L2, CERCAM, PLAC9, BLOC1S5, AOC3, VAMP3, ULK2, MFAP2, IKBIP, SMIM1, RNF181, NBDY, NLN, WLS,
PPP3CA, PAQR4, CACNA1A, HIVEP2, PLXNA4, TMEM263, ISL1, ZNF704, TMEM167A, UBE2L3, MANBAL, SLC61A1, RUSF1, MIEN1, AAMDC, PRR16, SGCE, ZNF354A, ESD, AMPD3, CALD1, REXO2, TENT5B, SEC24D, DCTN3,
CSDE1, IQSEC1, AP3D1, LXN, TBC1D19, RNF13, ARFGAP3, OPTC, MSRB1, RHBDL1, SYDE1, AK3, TMEM134, LEP, HSPB8, EPB41L2, RAB3D, RBPMS, PARP16, COPG2, NOL6, PENK, LIN7B, ZFAND3, PIGK,
PRG4, RSPO1, VPS41, SMIM30, CFAP144, ISOC1, CLEC3B, FAM20C, SLC40A1, MBLAC2, C6, CTSB, IL17D, HTATSF1, CD248, FDFT1, PLA2G2C, WDR93, SELENON, ANXA4, HSPA12A, UBXN8, METTL24, S100A13, SEC22A,
PTPN13, BLCAP, RBMS3, NUDT18, LOXL1, GXYLT2, RBP4, CAPNS1, RYK, CLTB, YIF1A, ARMH3, LRRC3, CREB5, BOK, PSMA5, SLC49A3, VKORC1, RAB7A, BLTP3A, ZCCHC17, CRIP2, BMPR1A, EHD2, NR5A1,
PDXK, INSL6, PMP22, MYL6, IMPDH1, SOX7, FADS3, IGFBP4, MALSU1, APBB1, FFAR4, AGA, GPR153, TNPO3, PLAU, RHOQ, THNSL2, S100A6, MTUS1, VEGFD, ARHGAP23, KCTD17, TMEM151A, PRDM5, MRPL40,
EYA2, HEBP1, SP7, LRRC39, AFDN, POMGNT2, CD320, DYNC1I2, PLPP2, TRARG1, CD164, RAC1, BMP4, EVC, RAB1A, TMEM120A, TNFRSF1A, SNTA1, LRRC9, PLEKHG6, TBCB, ATL3, AHNAK, SRP72, ANLN,
RAB29, NRP1, UBE2R2, PPM1A, UPK1B, SSR2, FBXO36, MTCH1, MUSTN1, FN1, NDN, PDPN, KIF3A, TSPO, CYB5A, FAM174C, FAM114A1, EPG5, CDK5RAP3, SPIRE1, RAB2A, APCDD1, ATP6V0D1, TDRD7, PHLDA3,
MRPS6, P3H1, MAPK9, GKAP1, PEA15, L3MBTL4, FBN1, YIPF5, PLP2, MRPL49, SLC2A8, PGM2L1, ZBTB20, TANC2, SORD, EMP1, CLDN2, TAF9B, FGFRL1, HS3ST6, MYCBP2, SLC1A5, MTARC2, CNIH1, NCKAP1,
FARP1, AGTPBP1, FAM110C, ARFGAP1, GAMT, FLRT2, PTPN11, CCSER2, EIF4EBP1, BICC1, MYO9A, PRDX5, COPB2, UBE2D3, AP1S1, TPST2, TSPAN5, G6PC3, MGAT4B, COG4, CIBAR1, PHOX2A, TMPRSS5, MEGF11, ODR4,
COL15A1, UBA2, COPG1, ZFHX3, DCTN2, GPC4, RAB32, PPP1R2, DENND10, ZNRF2, ZRANB1, RSU1, MOB3B, ZNF473, APOLD1, C1orf115, GPR27, PIGP, GALNS, CEP89, REEP5, PHGDH, PLAGL1, UBE2E2, TPP1,
SPTSSA, ASCC2, F13A1, ATP10A, ABCC3, EMC8, TANC1, ANG, UBE4B, PXMP4, PNP, GLTP, PLS3, SC5D, LPAR4, SELENOF, NEK6, MORC4, OST4, CNNM2, NNMT, PKN1, FKBP7, GNG11, PCDH11X,
KLF14, MGLL, NOG, GOLGB1, ABLIM2, DMTN, MAP7D1, FHIP1A, TMT1B, C11orf98, KCNQ2, SURF4, PAQR7, PPP1R9A, EMILIN2, PLSCR3, SYAP1, SEC62, JAZF1, CD93, TSPAN17, WDR62, SUCNR1, P4HB, NME7,
DYNLRB1, METRNL, ANTXR2, ADH5, APH1B, TXNL1, EIF2B3, ACAA1, FGF1, KCNJ15, TMEM106A, TCTA, GSTZ1, DBNDD2, SLC48A1, VPS25, SGCD, ERC1, FBXW8, LTAP1, MERTK, FSTL1, RBP1, RETN, TSPAN3,
APLNR, ARFIP2, EPB41L1, CPT1A, LAMP1, CCDC122, ITGB5, MARCHF2, SMIM10L1, LTBR, KIAA0232, GRN, ITGA1, CARHSP1, IGFBP6, DBN1, DAD1, LDB2, ADAP1, ASPSCR1, UBAP1, PRRC1, FBLN1, DDOST, KCNS3,
HTRA3, PALM, SLC13A4, IFT46, LRRC4C, UGDH, PIP4P2, SLC16A12, RXFP2, CPNE8, ATP6V0E2, ANXA7, FAM217A, ATP2B4, DNAJC1, KDELR1, ISLR, TPRG1L, LANCL2, ECSCR, MEDAG, CEP20, EEPD1, SPATA6L, EFEMP2,
RAMP2, DSTN, COL6A1, CAV2, MAPK3, LITAF, GALNTL6, NME4, CIRSR, FAM8A1, TMEM184B, CTBP2, ANKRD17, RPN2, MORF4L2, TMEM17, YWHAQ, LURAP1L, NR2F1, ILF2, EFEMP1, SLC1A4, UBE2E3, CERS4, SNAP47,
SLC39A8, BLZF1, SCAMP5, CD151, AKR1A1, MPP1, PSAT1, PBX1, PAIP2, ACOT7, CIDEC, ZNF483, BNC1, DEGS1, HP, TPMT, DAGLB, C14orf132, MINDY1, CHCHD6, VPS26A, CMKLR1, SNX24, GORASP1, FKBP1A,
RHOD, RAB3IL1, WDSUB1, UBALD2, RNF149, SNAPC5, GATA6, DSE, JPT1, MTFR1L, DCAF6, CTSL, UBTD1, SUMF2

Decreased expression (201):
LAX1, EGR3, FCER2, ERO1B, PTPN6, ADAM19, PRPH, PHF12, GRIPAP1, VAT1L, KIAA0040, GPR55, RAC2, SMARCD2, HOXA10, KLHL14, TESPA1, RFTN1, RUBCNL, TUT1, KIF21B, SLC37A1, EBF4, POU2F2, IL21R,
RPS6KA5, GIMAP1, CCDC69, LBHD2, PPP1R10, INSM1, SPIB, XKRX, SPRING1, MTA2, CD3D, PIM1, SWAP70, FCHSD2, SERPINI1, SUSD6, SELL, DENND6B, CXCL13, CTDP1, IRF8, BCOR, TAF8, IPCEF1, CR2,
HIP1R, CD2, CEP97, TAP1, CACNB3, SEMA4D, MAB21L1, BCL11A, CMTM5, APOBEC3H, RGS13, JAKMIP1, CCNG2, MYO1E, SHISAL1, WDR43, SKAP1, CD3G, CD24, KHDC4, TRIM7, ACAP1, STK24, CBLL1, PRKCQ,
BRD2, CD37, TAF5L, CDH22, PAG1, MREG, ICOSLG, HLA-DMB, COL27A1, CD207, TIGIT, RIPOR2, GRIN2C, SIGIRR, NLRC3, PTPN7, RPS6KA6, SUGP2, URB1, DSC3, LIMD2, CD22, GRK2, HAP1, PARP1,
ARHGAP45, PLCG2, CD40, LAMC2, IL2RG, ITGB7, CD79A, RELB, AGAP2, SLC7A11, PCED1B, TBL1XR1, CD3E, HNRNPF, KLF13, TSPAN10, SRSF12, LCK, HHEX, ARID3A, SPNS2, ZDHHC18, EML4, FBRS, SHISA5,
BCL3, BANK1, RETREG1, RCSD1, LEF1, TMEM131L, CYFIP2, HCLS1, DBX2, FERMT3, VASP, STAP1, NKPD1, MARCKSL1, LTB, PCP4, FFAR1, ATG16L2, PLXNC1, MYH13, LBH, ASCL3, RASGEF1C, HYOU1, SEPTIN1,
CABLES2, SREBF2, E2F4, ST3GAL1, EPSTI1, ZC3H12D, RIPK3, NLRP10, FMNL1, STK17B, GTPBP6, SLA2, NTRK3, SRRT, LY75, EVL, PHRF1, RASSF5, USP36, WIF1, PTP4A3, PRG3, BPIFB3, DTX1, E2F2,
TBC1D10C, HLA-DOB, CHST3, PABPN1L, ZUP1, WNT16, MCHR1, ARHGEF1, CCL22, POLD1, ST3GAL6, MEF2D, LHX8, ITPR3, HSF1, ADAMTS13, ZSCAN10, RASGRP1, CORO1A, CCDC190, ZDHHC23, PAX5, ANKRD33B, ATXN7L2, REXO1,
PPP1R9B

Study: GSE213632
Link: https://rummageo.com/term-search?q=GSE213632
